# CPC008 A375 6H-ncgc00167118-01-10.0

Organism: Homo sapiens
Source: Enrichr library LINCS L1000 Chem Pert
Set type: genes differentially expressed after treatment with a drug or compound
Resource: https://clue.io/

Up-regulated or higher (39):
- AFF1 (ALF transcription elongation factor 1)
- ALOX5AP (arachidonate 5-lipoxygenase activating protein)
- ANKRA2 (ankyrin repeat family A member 2)
- ARHGEF17 (Rho guanine nucleotide exchange factor 17)
- ATAD2 (ATPase family AAA domain containing 2)
- BRD3OS (BRD3 opposite strand)
- CAPG (capping actin protein, gelsolin like)
- CDC14A (cell division cycle 14A)
- CDYL (chromodomain Y like)
- CEP76 (centrosomal protein 76)
- DCAF11 (DDB1 and CUL4 associated factor 11)
- DDR2 (discoidin domain receptor tyrosine kinase 2)
- DPF2 (double PHD fingers 2)
- EFCAB11 (EF-hand calcium binding domain 11)
- EIF1AX (eukaryotic translation initiation factor 1A X-linked)
- EPAS1 (endothelial PAS domain protein 1)
- ERG (ETS transcription factor ERG)
- ESR1 (estrogen receptor 1)
- FASTKD5 (FASTK mitochondrial RNA regulator 5)
- FXYD7 (FXYD domain containing ion transport regulator 7)
- HNRNPR (heterogeneous nuclear ribonucleoprotein R)
- HUNK (hormonally up-regulated Neu-associated kinase)
- ID3 (inhibitor of DNA binding 3)
- ID4 (inhibitor of DNA binding 4)
- IL16 (interleukin 16)
- ITGB4 (integrin subunit beta 4)
- MARS1 (methionyl-tRNA synthetase 1)
- MYCBP2 (MYC binding protein 2)
- NCAPD2 (non-SMC condensin I complex subunit D2)
- NPRL3 (NPR3 like, GATOR1 complex subunit)
- NRF1 (nuclear respiratory factor 1)
- PAGR1 (PAXIP1 associated glutamate rich protein 1)
- PRDM16 (PR/SET domain 16)
- PREPL (prolyl endopeptidase like)
- PTGDR (prostaglandin D2 receptor)
- RB1 (RB transcriptional corepressor 1)
- RBCK1 (RANBP2-type and C3HC4-type zinc finger containing 1)
- TBC1D1 (TBC1 domain family member 1)
- TGFBR2 (transforming growth factor beta receptor 2)

Down-regulated or lower (11):
DDR1, HDGFL3, GTF3C2, CLTCL1, SOX11, BAMBI, NTRK2, PRAF2, ZNF10, HCN2, ASPH
